Cytosporone B
Homo sapiens, Enrichr library Proteomics Drug Atlas 2023

Set type: proteins whose abundance changes after treatment with a compound
Resource: https://www.nature.com/articles/s41587-022-01539-0

Up-regulated or higher (145):
ABCA13 ABHD2 ACVR1 ACVR1B ADCY10 ADGRF1 AFF3 AKR1C3 ALG10B ALK ANKRD16 AP1S2 ARG2 ARHGAP23 ARHGEF4 ASIC1 ATF6B AZIN1 BLOC1S6 BOK CADPS2 CAPN6 CCDC158 CCDC73 CCPG1
CDK6 CDS1 CECR2 CENPH CHSY3 COP1 CRCP CYTH3 DEDD DERPC DPY19L2 EEPD1 EGR1 EIF3C ELFN1 EME1 EPB41L1 EREG EVI5L FAM53C FAM89A FBF1 FBXO31 FGB FITM2
GAB1 GGACT GPBP1 GPRASP2 GREB1 GSTM5 HES1 HMGCR ICAM5 ITGAM KALRN KDELR1 KDM5B KDM6A KMT2B LRP4 LRRCC1 MANEA MAP2K5 MARCHF7 MBP METTL22 MINDY2 MRC2 MTERF1
MTSS2 MUS81 MZT2B NECTIN1 NEK2 NEMP1 NR1D2 OTC PAQR7 PCBD1 PCBD2 PDE3B PHLDB3 PHLPP1 PLEKHA3 PLIN2 PPM1L RAB36 RCAN1 RESF1 RLIM RUSC2 SEZ6L2 SIK3 SINHCAF
SLC1A3 SLC6A17 SLX4IP SNTB1 SNX15 SPATA2 STK40 SUMF1 SYBU SYDE2 TADA2A TEPSIN TET2 THAP3 THEMIS2 TIGD5 TIMP3 TMCO6 TMEM248 TMEM41B TNS2 TRIM7 TTLL4 TXNDC15 UBN1
USP19 UVRAG VDR VGF WDR25 XBP1 ZFHX2 ZMAT3 ZMAT5 ZNF197 ZNF22 ZNF264 ZNF337 ZNF395 ZNF430 ZNF496 ZNF544 ZNF551 ZNF618 ZNF721

Down-regulated or lower (145):
ABCC10, ABCC3, ABHD13, ABHD3, ACY1, ADAM22, ADCY9, ADIRF, ADPRH, AGTRAP, AHR, ALG12, ARHGEF26, ARHGEF40, ATG4A, ATP13A2, ATXN3, BANF1, BDP1, BLOC1S2, BRD7, CACNB3, CCDC28A, CCDC90B, CDC26,
CDC42EP2, CERS4, CIC, CLASP1, CLDN3, COMTD1, CSTF2, CTBS, CTSV, DCUN1D3, DDX3Y, DKK1, DUS4L, EDEM2, EEF1A1, EPB41L5, EPHA5, ERBB3, ERICH5, ETV5, EXT1, FAM199X, FAU, FDFT1, GALNT11,
GID8, GINM1, GPATCH4, GPN2, H6PD, HAUS1, HEXIM2, HMGN4, HSPA1L, HYAL2, HYPK, IFI30, IGFBP6, IL13RA1, INO80D, KCTD20, KIFC3, KSR1, LANCL3, LDB1, LYSMD3, MED8, MEST, MIEN1, MIIP,
MKNK2, MNX1, MOCS2, MSX1, MXRA7, NCOA4, NCOA6, NFE2L1, NFKBIL1, NKAP, NNT, NPDC1, NPNT, NR1H2, NUCB1, NUDT14, PDRG1, PEA15, PFDN5, PIK3AP1, PIP, PITX1, PLAU, PLXNA3, PMF1,
POFUT4, PPCDC, PPFIBP1, PPP1R2B, PXMP4, RAB27B, RAB37, RAC3, RGPD8, RPL37, S100A11, S100A14, S100A2, S100A6, SAMD12, SEMA3B, SLC35A3, SLC4A11, SP100, SP140, SP4, STYX, TCOF1, TFAP2A, TIMP1,
TM2D3, TMEM39B, TMEM40, TMSB10, TNFRSF21, TOR2A, TP73, TPM4, TTC39B, TVP23C, UBQLN2, UTP14C, YIF1A, ZBTB45, ZC3H10, ZFP37, ZNF341, ZNF410, ZNF597, ZNRD2
